Gene list: AC-14-FX35_1uM
Species: Homo sapiens
Database: Harmonizome dataset NIBR DRUG-seq U2OS MoA Box Gene Expression Profiles
Description: Dose=1uM, N-Ethyl-2-[(6-methoxy-3-pyridinyl)[(2-methylphenyl)sulfonyl]amino]-N-(3-pyridinylmethyl)acetamide, Orexin OX-2 Antagonists targeting HCRTR2 (Novartis, 9981404)
Link: https://pubchem.ncbi.nlm.nih.gov/compound/9981404
Set type: drug perturbation
Association: gene-drug perturbation associations by differential expression of gene following drug perturbation
Measurement: gene expression by RNA-seq

Increased expression (8):
MMP1 RPL35 RPS29 TMSB10 DAD1 RPL31 RPL34 RPS21
